Organism: Homo sapiens
Source: Enrichr library LINCS L1000 Chem Pert Consensus Sigs
Set type: genes differentially expressed after treatment with a drug or compound
Resource: https://maayanlab.cloud/sigcom-lincs/#/Download

Up-regulated or higher (247):
RPS4Y1, DDX3Y, UBE2NL, THYN1, FCGBP, PCLO, SEC23A, TARBP1, ZFPM2, DCK, WIPF1, IFI44, GRAMD2B, CTSH, CIAPIN1, CHST15, BDH2, ACE2, MYL6B, CFAP20, GAS1, ORC1, MDFIC, ADAM19, CDHR1,
DLK1, IGFBP5, CAPG, TDP1, ST3GAL5, HLTF, EIF1AY, MSMB, RGS1, STMN2, CMTM6, SLURP1, GLS, TBC1D4, GJA1, ACAD8, HERC5, PRSS3, TNFSF4, OXCT1, SRGN, RTN2, FGFR3, TESC, PTGDS,
CEACAM5, IFI44L, CPQ, QPCT, BAZ1A, CREG1, PKIA, PDLIM3, PFKP, SKAP2, PPP1R12A, DUOX2, GBP1, RBM47, MAL, APOBEC3G, TSPAN4, ZBTB18, RAB25, KRT1, CYP4B1, CCL20, M6PR, DEFA6, ANKRD27,
ACKR3, APOA1, CEACAM6, CXCL11, SCML1, MEIS2, MYBL2, CXCL5, SERPINB5, AMIGO2, CXCL10, PHYH, ARHGAP29, MSN, SAXO6, RGS13, CXCL3, CAND1, ANKRD6, CLTB, AHR, VAMP8, ACOX2, ADA, TMEM38B,
ASCL1, CRYM, ZNF185, ZNF83, LDOC1, ELK3, TFF1, WLS, UBE2E1, ADAMDEC1, ARPP21, LGALS4, GABRE, DPEP1, RAB21, FAM111A, NUP107, FOLR1, ZNF274, SORD, HBB, FABP1, TLR4, TNNT1, PPP1R3C,
PPP1R16B, VEGFC, SLC26A4, STAG3, TPM2, XPO1, CPS1, WWTR1, OLFM4, KLK12, NR3C1, TYMS, RUFY3, LRBA, SLIT2, LCN2, DNAJA3, SRP54, TSPAN8, FHOD3, SPINK1, KCNJ15, S100P, ROBO1, CNN1,
PSIP1, CD200, CSF2RB, PAPSS2, KDM5D, CD40, TFF3, TRAF5, HHEX, MGAM, NPR3, ZBED2, COL4A3, ANP32E, FOSB, MTR, STOM, INHBB, MTF2, PLCXD1, GPX3, KRT15, DES, MAF, DRAM1,
WASHC4, LGR5, DKK3, PFKM, ALDOB, HOPX, DMD, KCNN4, CCT2, KRT13, RHCG, FST, IFI16, RASGRP1, METRN, PASK, ATP6V1A, TUFM, SAMSN1, SOX9, MYBL1, ESR1, SLC25A46, NKX2-1, HPGD,
PSCA, ADIRF, LEF1, PLAGL1, CASP7, NCAM1, PDZRN3, CD69, SLC10A2, PSMA6, LAMP5, VAMP1, SPON1, C7, DENND2D, ZFP36L1, TFPI, ACTC1, COL1A2, IDH2, LXN, CDH2, DOK5, ALOX15B, EFNB2,
DEFA5, PCP4, FABP6, IFIT1, FZD1, PVALB, ANXA3, DMXL2, LPAR6, FXYD2, CXCL2, ISG15, GALC, PIN1, FAM171A1, DACH1, KRT8, TOP1, KLK7, LAP3, CYP3A5, PHLDA1

Down-regulated or lower (243):
ABLIM1, ACACA, ACKR1, ACSM3, ADCY1, ADM, AKAP7, AKR1C1, AKR1C2, ALOX5, AP1S2, AQP8, ARHGEF40, ASNS, ATP11B, ATP6V0E2, BASP1, BHLHE41, BIRC2, BSG, BTG2, BZW2, C1S, CADM1, CALML5,
CAPN2, CCDC92, CCN3, CD14, CD151, CD163, CD55, CD74, CD81, CD9, CDC42SE1, CDK2AP2, CDKN1A, CEBPD, CEMIP, CHI3L1, CHIC2, CHP1, CITED1, CNIH4, CORO2A, CPB1, CPM, CRABP1, CRELD2,
CRISPLD2, CTSV, CTTN, CXCL13, CXCR4, CYP1B1, DEGS1, DENND1B, DLX5, DNAJB9, DRC9, DSP, DST, DSTN, DYNC1I1, EIF5, ELOVL5, ENAH, ENTPD1, EPS15L1, ESRP1, EXPH5, F3, FABP4, FABP5,
FADS2, FASN, FBN2, FBXO28, FCGR2B, FEM1C, FHL2, FKBP11, FRY, GABARAPL1, GABRP, GADD45A, GAL, GALNT3, GANAB, GLA, GLIPR1, GNAI1, GPER1, GPM6B, GRB7, GRIA2, GSE1, GTF3A, HBP1,
HDAC4, HDAC9, HEBP2, HERPUD1, HILPDA, HLA-DRA, HMOX1, HOMER2, HOXC10, HSPA13, HSPA1A, HSPA2, HSPB1, ID1, IER5, IGFBP6, IL6R, IRS2, ISCA1, ITGB4, ITGB6, JMJD6, JUNB, KBTBD11, KLF11,
KLF9, KLHL24, KRT14, KRT17, LPL, LTBP3, LTF, LYN, MAFB, MAOA, MAP7, MAPK9, MCOLN1, MERTK, MEX3D, MFAP3L, MICAL2, MKNK2, MPHOSPH8, MRPS30, MT1M, MT1X, MXRA7, MYO5C, NACC2,
NBPF10, NOTCH2NLA, NPDC1, NR1H2, NUCB2, NVL, OSBPL10, PAEP, PCSK1, PCSK5, PDZD2, PERP, PGAP3, PHF20, PHKA1, PIK3R1, PIP, PLAAT3, PLAT, PLBD1, PLSCR3, PMAIP1, PMM2, POLR1D, PON2,
PRDX2, PRKCA, PSAT1, PSRC1, PTGS2, PTHLH, PTPRZ1, PYGL, RAB9A, RARRES1, RBP1, RBPMS, RELB, RERE, RFC2, RIN3, RNF144A, RTL8A, SAT1, SELENOP, SFRP4, SIDT2, SIK3, SLC16A1, SLC26A2,
SLC38A1, SLC5A6, SLC6A8, SLC7A1, SLC7A11, SLC7A8, SMAD3, SMPDL3B, SP2, SPEN, SPON2, SQOR, SSR3, STEAP3, SYBU, TAGLN2, TBC1D9B, TFPI2, THBS4, TIMP2, TLE1, TMEM100, TMEM259, TMT1A, TPD52,
TPD52L1, TRIB2, TRPS1, TUBB2B, TUT7, TWIST1, TXNDC9, TXNRD1, UBE2H, UBE3C, UGT8, VPS37B, VTCN1, WT1, ZFAND5, ZMYM2, ZNF395, ZYX

Gene list: Geranylgeraniol
